# GSE228162_2_v_5_nr2f6_mouse

Organism: Mus musculus (genes given as human orthologs)
Source: Harmonizome dataset RummaGEO Gene Perturbation Signatures
Set type: gene perturbation
Association: gene-gene perturbation associations by differential expression of genes across RNA-seq samples from NCBI GEO
Measurement: gene expression by RNA-seq

anti pd1 cell line b16f10 wt group vs cultured cell line b16f10 cells nr2f6 ko (RummaGEO, )

Decreased expression (1400):
PPP1R12C, LPXN, TNNI2, ZNF710, SFXN5, PIK3R6, EPSTI1, SERINC3, TMEM26, ETV5, RTL5, GGTA1, GSDMD, CHMP2A, TBC1D9, MMP8, VCAM1, AMDHD2, SUSD3, MDFIC, PAG1, BCL6, GPR82, FAM174A, APOC1,
SIK1, CCDC85B, AMBP, MFSD6L, MFNG, SNX9, SIRPA, TMEM50A, TREML2, DIAPH2, CLDN1, TRAF5, IL31RA, RB1, CD19, RAB8B, CTNND2, PIK3R5, ITM2B, PRKCD, ATP1A3, CD24, SSH2, STK11, PLEKHM3,
CTSB, OTULINL, CUX1, STX5, LMO2, PDGFB, MS4A7, RGS2, DGKZ, CXCL14, TGM1, MEF2D, CTNNBIP1, TIPE3, STBD1, B4GALT1, TBC1D2B, GADD45G, SLC45A4, FOS, VAMP2, PNP, NHLRC3, MMP9, UNC13A,
GSN, CD244, ZNF385A, TIPE2, LCN2, IGSF9, PLD2, KCNJ13, CRTC3, RCSD1, HPGDS, S100A6, STAMBPL1, YPEL3, PITPNA, CCL17, ARRDC4, GAN, GLIPR1, ANXA7, CRAT, C1QB, CHST15, MPP1, TNFSF15,
OIT3, CD33, TET3, APBB1IP, TNFRSF21, GUCY2C, CDH24, CCL24, LSR, DMTF1, TOR4A, GBGT1, SERP1, COLEC12, HLA-DMB, C8orf89, ADAM15, SH3BGRL3, ESM1, PRICKLE3, SLC25A37, HEXB, CCDC59, ATP6V0D2, GPRIN3,
MS4A8, KANK3, C3AR1, KIF13B, IFI30, ZCCHC24, RHOH, ARL5C, MAP3K1, AKR1A1, TNIP3, ALDH1B1, TLR8, ATF3, SLC36A2, IL1R2, SMAP2, ARPC5, TMEM86A, IL10, NCBP2AS2, MAP7D3, MAP3K9, GPRC5C, GAS7,
TMEM119, TEP1, ATOSB, FLT3LG, C5orf24, KMO, CACNA2D1, ENPP1, RASGRP1, TLCD2, PPM1H, DNASE1L1, AP5Z1, SMPD3, IL21R, SPIC, BIRC2, LDLRAP1, TNFSF14, B3GALNT1, P2RY1, ADCY7, PNPO, SNRNP48, TXNIP,
DHRS3, FNIP2, KLHL33, FZR1, NFKBIA, RNASE6, MRPL52, NOTCH2, PKN1, PRXL2C, TMEM230, ACOX3, JAML, KDM7A, SLC9A7, SLC31A2, FXYD5, FLNA, NIBAN1, CRLF2, UBALD2, P2RY2, RAP1B, TMEM47, CYP2R1,
MAP7D1, MS4A14, PTPN5, DENND4B, CORO1A, SGPL1, DSE, FLOT1, EEA1, GALNT9, THBS2, KCNK13, WDR13, CHST7, CD14, TMSB4X, TNIP2, CCL2, DNAJB14, VSIR, VOPP1, CEBPA, SNX2, DNMT3A, ARHGEF1,
DIPK2A, FAM76B, APLP1, TNFSF18, ARID3B, CEBPE, VCL, SLK, RPS6KA1, JCHAIN, NCKAP1L, CERT1, CBFA2T3, SPRY2, IRF9, GABBR1, OSM, MAPK8IP3, FOLR2, F7, DENND1C, CRIP1, PLXDC2, DGKQ, KLF9,
CCNL1, PROK2, REST, GPR183, ZCCHC3, SLC7A7, EDNRB, RAB3IL1, TTC14, C6orf62, SLC26A1, MAMDC2, CD300A, CIC, ERP29, POU2F2, ZFP36, SLCO5A1, NKX1-2, KLF3, CMTM6, RIMS3, CDH5, DPPA3, DUSP1,
AOAH, NFIL3, SLC25A45, STX1B, RSRP1, GALNT4, ATP2A3, HPGD, TIFAB, ARHGAP22, PTPRO, HGF, KDM6B, CLK1, B4GALNT4, GCNT1, RELT, ARL4C, PRR33, ALPK1, FEZ2, C3orf80, NFATC1, S100A4, CLEC1B,
DDI2, ST18, ADGRG5, FCER2, SFXN3, SH3TC1, SECISBP2, ANG, FRMD4B, VWA7, P2RX4, KDM4A, HOOK2, FES, GPR65, ABCA9, PLEC, SMARCC2, STOM, ETS2, RAB44, CXCR4, H1-5, TRIM8, GNAT3,
TRAPPC14, CFL1, CD68, PID1, CYTH1, CARD9, NAGA, GNGT2, SLC9A4, NR4A1, DUSP6, PIP4K2A, SMOC2, CHP2, MAG, TBC1D10B, ATP1B1, MILR1, TLR9, PGM2L1, IL4R, EPCAM, MOB3C, HHEX, UBP1,
PNISR, ISYNA1, PTGR1, CD5L, CAMK2B, TMEM65, RGL1, RNPEPL1, HECTD3, ALCAM, LPAR1, HLA-DOB, DMAC2, SLC8A1, RCBTB2, ACVR1B, SIDT2, BICRA, SYAP1, MAP3K14, TRAF1, SUGP2, JUN, PIK3CG, RNF17,
EVI2B, KCNK6, CADM3, PPP1R3B, LAPTM5, PTAFR, LY9, PTPRE, IL12B, RAB3GAP2, PXK, ZC3H12D, GIT2, AQP9, CCR3, ALDH3B1, SCARB2, FBLN2, SLC43A3, ANXA2, MYH10, RSBN1, LY86, UNC93B1, GRHL1,
FAM78B, IFI27L2, PMAIP1, C21orf91, PERM1, CCAR2, CYP4V2, CHST1, CD72, MVP, KRT10, NR5A1, SQOR, LENG8, SLAMF6, IRAK4, TNFRSF13B, RAB5C, DMKN, EID1, ZMIZ1, CSF3R, CFP, MCFD2, PBX2,
PNPLA7, FNBP1, GALNT6, GPR85, TICAM2, ECM1, PPARG, SASH3, MSH5, PPP1R3D, PPP1R3E, FBLIM1, CTSO, C11orf71, CSGALNACT2, CARD19, RINL, HS6ST1, NCEH1, SOCS4, INPP5D, CA4, KCNA3, GPC2, SLIT3,
RIN2, BCAR3, JRK, CATSPER2, ZNF703, JUP, IQGAP2, CORO1B, CUL9, ITGA5, MAN2B1, TGFBR2, STK40, CAVIN3, EBI3, SNAP23, CDK20, IRAK3, DOK1, PSMB9, LDLRAD4, TCIRG1, PVRIG, WDR81, STAP1,
TFEC, ORAI1, ART5, TREM2, ARPC2, SLC16A6, XBP1, ARHGEF6, RARA, MIDN, NCKIPSD, CCR9, OGFRL1, FCRLB, VSIG4, PTPN6, AXL, DPEP3, DAPK1, ARRDC3, MPZL3, SPI1, IRF2, NSG2, RD3,
RASSF5, DHDH, STAG3, IL36R, BCL2, GMIP, MCUR1, HLX, RAB5B, GUCD1, ADGRG3, PLCL2, CLK4, FAM78A, PFKFB3, MOSPD2, MOB3B, CNPPD1, BANK1, TLE3, FKBP1B, ACTG1, CCL22, RFTN1, PHF1,
F9, IDUA, SLC16A10, PLK3, IL16, SLC25A28, PXN, CASS4, PRKAB2, LPAR6, C1QTNF12, CTTNBP2NL, KLF7, TNFAIP8, HP, ITGAX, LGMN, FABP4, FGR, PHACTR3, H2AJ, SFMBT2, TGIF1, PKIB, SORL1,
RSPH9, GRN, DNAAF3, TSPYL4, CREG1, FOSL2, FHL3, PSAP, ARHGAP25, PAK1, PLAUR, ACSS1, CCR7, TBC1D8, RGS19, SLC68A1, PAFAH1B3, TMEM37, DEDD2, WDR97, PRKCB, IL1A, MMP27, STAT4, PHKA2,
WDFY3, COTL1, EEPD1, SLC38A12, ALOX5, RNF31, KCNG2, FGD2, CCDC9, MYOZ1, BIN1, BCL2L14, FAM43A, TPD52, SNX5, CD300LG, PITPNC1, PGCKA1, ALDH1A2, HRH2, BTNL2, LHX2, CAMKK2, RFX5, LIFR,
MOB3A, GDF3, NCOR2, SELENOK, GDPD3, OSTF1, SMIM5, HAL, ZSWIM6, SERPINB2, AP2A2, WDR1, TBC1D22A, TRNAU1AP, MYBPC3, SH2D3C, ATG9B, SELENOP, TLR5, FAM217B, SPO11, TRIB1, PTGER4, CMKLR1, SLC39A8,
RRBP1, NUCB2, CD38, SSH3, NPC1, AMZ1, RGS11, METRNL, DNAJB9, P2RX7, TMPRSS4, LRRC25, SYCE2, PLET1, NOS1AP, SLC16A14, DIPK1A, HOPX, ZNF182, LAYN, GFRA2, FOSB, RHOG, SLC7A8, SLC6A4,
CHMP1B, ITPRIPL2, CCK, ANKS1A, GNAI2, NECTIN4, RASGRP4, SGPP1, LTBR, PTGFRN, KCNN4, ACP2, RTL6, ANKRD66, ZPBP, ADGRG6, PLXNA2, SFT2D1, GZMK, CLIC1, SVIL, DHX34, STARD5, ZMYND15, CD300LB,
CNN2, RAB39A, NEIL1, EID2, MAP10, CREG2, VCAN, CLN3, BASP1, BTN2A2, SH2B3, BMP2K, HSPA12A, ALOX5AP, CD37, PFN1, SIPA1, MFSD12, COL5A2, ADAMTS10, PARP4, DTX1, SCAND1, LIPE, GHDC,
PRDM9, CHML, SHTN1, SOX12, PLIN2, ABHD16A, RASGRP2, CARD11, GNPDA1, KCTD11, GNA15, CA2, GPR160, HSD3B7, RAP1GAP2, AP1S2, IRS2, RBPJ, EGLN3, GRAMD1A, CD200, SLC39A12, KIF5A, DOCK2, FERMT3,
GDA, DPP4, PAPSS2, MBD6, ARAP1, IFNAR2, ARPC3, EPN1, TASL, PLOD3, LYN, C19orf47, DOK3, GNS, PFKFB4, ANXA3, RGS18, SLC27A1, DCLRE1C, TP53I11, MTHFD2L, SDC3, CLEC5A, ZC3H7A, APOC2,
CELSR3, MFSD1, RASGRF2, C1QA, ZDHHC17, SLC14A1, OLFM1, PCDHA6, CD7, PDE8A, CDK6, CLMP, C5AR1, TRPM2, TAGLN2, TNFSF8, MROH1, PLAU, ACTB, SRSF11, SCAMP2, TM4SF19, PCDHGC3, CYBA, ZFC3H1,
KYNU, TLR1, SLC13A3, AGFG2, EPB41L2, TNFRSF11A, TLR7, SLC35F6, ARHGAP26, CD4, EFHD2, C6orf132, PTGER2, CD200R1, ARPC1B, SLC37A2, RREB1, S1PR1, STXBP6, TAFAZZIN, BCL3, CCNL2, ADAM8, ZEB1, NR1H3,
MAN1A1, SH3BP5, AIF1, ATP2B1, NDST2, EPM2AIP1, CFH, CYP27A1, RABGGTA, ABCA1, CREBRF, MCTP1, WDR41, PIGZ, PREX1, TNFSF4, SLC43A2, VAV2, C1QC, CLEC9A, TRIM47, LRRTM2, BIN2, ATXN7L3B, TMEM150C,
IGFBP3, CDS1, JUNB, CD84, PLCG2, STK17B, ZBTB4, C1orf226, NR4A3, OS9, FCER1G, PSD4, NCF2, MCTP2, SLAMF9, SNX20, CTSZ, THEM6, TEX12, SATB1, STK26, GNG2, FAM107B, FOXK1, TAOK3,
KCNH4, ITPKB, IRAG2, NFE2, OSBPL8, SIMC1, IL27, ZNF583, FPR2, GPR132, TSLIG3C, OGT, RUNX1, NOTCH1, PDGFC, ARSI, PRCP, ARRB1, ADGRG4, MED12, SPHK2, LRRC32, GREM2, SLC9A1, TMEM219,
ZBTB7B, MMP25, PDE2A, MED15, NAB2, ARC, LSP1, FNDC3A, PLD3, EMILIN2, NDRG1, PPP1R21, RARRES1, RAB7B, ANKRD33B, CTSA, KLF10, SAFB2, ULBP1, MYO1F, FAM20A, SH2B2, NHSL2, LCP1, CXCL16,
CD83, PXDC1, GAPT, LST1, BTBD17, DCSTAMP, MYL6, GPR146, FMO2, PRUNE2, AGTPBP1, GSE1, GPR55, GCSAM, ZSWIM8, ABCD1, CTSE, SDK1, WIPF1, PLEKHO2, RNF130, CHKB, BGN, AOPEP, GMFG,
TRIM14, TBXAS1, IER5L, ZDHHC12, HEXA, PDE7B, PSD3, LTB4R, ADRB2, HDGFL3, PPP1R9B, B4GALT6, RAB11FIP5, ENTREP3, SPATC1L, RNH1, IKZF1, HS3ST4, TSPYL1, ARRDC1, NAPSA, BST2, C16orf54, C5AR2, ZFP36L2,
RBM47, CYP7B1, PRXL2B, MAFF, SMIM14, MDM4, CNP, TUBB2A, CLEC12A, RTN1, UBQLN2, MACIR, NRROS, GPR37, VAV3, HTR7, NKTR, RALGDS, SH3BGRL, CTSH, UBA5, NAPG, TTYH3, RALGPS2, TMEM95,
KCNE3, KCTD21, MYO1D, STARD9, SLC66A3, ARHGAP4, SLC60A1, MGAT1, SLC11A1, NLRP3, B3GNT8, NECTIN1, CA9, TEC, SSH1, SHISA3, CAP1, IZUMO1R, RNF149, ZNF276, CLEC4D, ETV3, RASSF4, CHRM3, EMP1,
SMIM3, PIR, ATP8A1, TMEM185B, SNAPC5, IL33R, BAZ2B, F2RL2, CD79B, HCST, LRP1, CH25H, CACNA1F, ENTPD3, ZFP36L1, GPX3, TBC1D2, INPP5J, GPX1, SLA, FLI1, TGFB1, CRYBA4, KCTD12, GRIA3,
SYN1, FUT4, GUCY2F, ZNF35, SLC46A3, AGO4, IFNAR1, CITED4, RNASEL, ZNF329, CORO1C, AVPR2, S100A9, DAB2, TMPPE, CTSK, TBC1D14, FN1, KIAA0040, GABBR2, ARSK, TARM1, ACP5, SLC12A6, MATK,
CACNA1B, CHD2, AS3MT, MAN2B2, WDFY4, NCCRP1, THBD, COX4I2, BLNK, GPR15, FKBP15, DMAC1, IPCEF1, ESYT1, DHRS9, HSPA1A, LYL1, NIBAN2, TRPM4, SLC35C1, GRB2, CNGA1, MARVELD2, TMEM273, SNX18,
SH3BP2, TUSC1, RUNX3, RAP2A, RBM5, SDR39U1, PLA2G15, SERPINB10, MAP3K8, RIPK3, TNS4, HACD4, ZDHHC9, C1GALT1C1, ARRB2, KCNJ10, SLC8B1, PILRA, RASGEF1B, SELENOW, BTLA, GRK3, JAK3, PSTPIP1, NFKBID,
PSMA8, CPED1, NXF1, TPBGL, ZDHHC23, ANPEP, RASA4, SBNO2, FAU, GPR157, SRD5A3, TMEM154, IQGAP1, MTUS1, WDFY2, ADGRE1, KLHL6, TBKBP1, HDAC9, TMEM171, BTK, P2RY6, KCNC3, CX3CR1, TMEM39B,
NR1H2, EGR1, LMBR1L, LGALS9, RHBDF2, F11R, WASF2, CEACAM19, FCMR, FAM76A, RGS10, CXCL12, POR, PIGA, TEX14, B3GNT5, MCEMP1, ARHGAP45, NSD1, RAB4B, DUSP23, ABCD2, IL6R, KLRG1, HOXC8,
ADAP2, CERCAM, ZCCHC18, GPR34, NRG1, PTPN7, HNMT, AHNAK, ZBTB21, GADD45B, PEPD, IL13RA1, ATP9B, IKBKE, ZSCAN26, PXDN, PTPN18, MANSC1, CD53, STX4, TYROBP, FFAR2, ASB4, SOCS6, RAB19,
PER1, TRIM25, FAM117A, PARP2, MARCHF2, NBEAL2, LRMDA, EPS15, SERPINE1, BAHD1, RNF44, DCN, ITGB5, ARHGAP24, MKNK1, CNDP2, ITPR3, P2RY12, CIART, PECAM1, KIAA1671, ZNF582, ATF7IP2, TIAM1, TSC22D3,
RGSL1, VPS13C, CAMTA2, ARHGAP17, SPEF2, RAMP1, MCF2L, PLP2, PPFIA4, ZC3H12A, ATP2B4, SUN2, EVI2A, DGLUCY, CAMK1D, LOX, CD22, MARCHF1, IZUMO4, DOP1B, DGKD, APOBR, BCL2L11, TSPAN32, SOAT2,
MS4A4A, SGK1, MTSS1, MYO1G, TPCN2, FGD3, KLF2, STRIP2, AP5B1, PIK3CD, EHD4, ICOSLG, ABCC3, IER5, KIF5C, ANKRD13A, CABLES1, PYGL, SHFL, TLN1, AP1G2, APP, AP4M1, CACNA1D, PI16,
PDLIM4, CYSLTR1, BDKRB2, CSF1R, PDE1B, CCBE1, PHETA2, SDC4, MAFB, DNAH12, PCSK1, DPEP2, TM6SF1, DTX3, PDE1A, SRGAP2, STON2, SELPLG, SYK, ABI3, FLRT2, SHB, INPP4A, IFNGR1, HCFC1R1,
KCNAB2, RIPOR2, SLC16A7, DOCK8, FLT3, SLC25A30, VAMP1, RPGRIP1, KLF4, HRH1, CAPZB, PPP1R18, KIAA0513, TTC7A, EVA1A, CAPG, S1PR5, HMOX1, NFKBIZ, MAF, CEBPD, TOX2, MGAM, TMEM106A, STX2,
NFAM1, TREM1, TMEM150B, FSCN1, TMCO6, CD48, CD93, MERTK, SNX1, RNPEP, TRIP10, ELL2, RIOK3, COX8A, LAT2, EBF2, DGKG, CSTB, RNASE4, LGALS3, GPR171, TNFSF12, RAPGEF5, HSPB1, RYR1,
TAGLN, PDE3B, GATM, CAPN1, ULK3, KHNYN, GTPBP6, OCRL, PSTPIP2, RGS14, NUPR1, EHBP1L1, P2RY13, FPR1, CD55, ARID3A, PIP5K1C, PTP4A3, BSDC1, RNF180, ZNF366, ANKRD16, B3GNT7, ERAP1, GPR84,
ABCG1, UBALD1, SORCS2, NID2, RGS1, ZNF488, MEFV, WAS, NSMCE3, BSCL2, WSB1, AGAP2, CXCR5, RAMP3, GUSB, SIGLEC1, GLTP, FYB1, NOSTRIN, DNM2, MPLKIP, ANGPTL4, LRP12, FURIN, PRR15L,
PARVG, GRK2, GM2A, ATP8B4, CCDC28B, PRPF38B, ST8SIA4, PCED1B, LSM10, CYTH4, NINJ1, TSPOAP1, TLR6, RNF144B, COX6B2, PRKCG, NCF1, SVIP, CD9, DTX4, NRP1, SELP, ELMO1, SLC22A8, NYNRIN

Study: GSE228162
Link: https://rummageo.com/term-search?q=GSE228162
